# Perturb_13659_KD_FOXO1_SRP192099

Organism: Homo sapiens
Source: Harmonizome dataset PerturbAtlas Signatures of Differentially Expressed Genes for Gene Perturbations
Set type: gene perturbation
Association: gene-gene perturbation associations by differential expression of gene A following perturbation of gene B
Measurement: gene expression by RNA-seq

KD perturbation targeting FOXO1 in Namalwa cell line (Study accession: SRP192099) (PerturbAtlas)

Increased expression (100):
DUSP5 CCL22 FGR IFIT2 BCL2A1 ADGRG5 LGALS3BP NCF1 SCRT1 CLEC17A IGF2BP1 CEACAM1 CCL3 TNFRSF13C CD82 CCL4 TMED4 EGR3 MACC1 ITGAM IL10RA CPTP RNF213 ESPNL PECAM1
CCL4L2 VSIR FCRL5 HLA-DQA1 BTG2 LY9 TLR4 TMEM229B CPEB4 PDCD1 PTAFR APOL1 ZC3H12D ABI3 CD83 SEMA7A ITGB7 BMF TRIM22 PRAG1 PRICKLE1 POU2F2 TBX21 TMEM150A AMPD3
KIAA1217 MAPRE3 TBC1D9 CD1C C11ORF48 PLAAT4 RGS16 CSF2RB LMLN DUSP2 PEA15 EBI3 PNKD TNFAIP3 CYTH4 LIMS2 PDLIM2 IFI6 TNFSF9 HLA-DMB SMPD1 CBX6 GNB3 TNRC18 CTTN
IFI27 GSN ANGPTL2 SLAMF1 PIP5K1C PLPPR2 DDX60 HLA-DOB GNAO1 CTSZ DNAJB2 LY6E SLC25A22 TRAF3IP3 NUDT19 TNFRSF18 BCL9L PARP9 MAN2B1 NFKBID TRAF4 GPR137B ZBTB32 SCAMP5 COL6A3

Decreased expression (100):
RAG2, NUP58, LOC124903372, NUCB2, RUBCNL, SOX4, SMIM30, BEST3, CXCR4, FLT1, LAMP5, RANBP9, KLHL5, MAD2L1, ADAM32, MAPK6, ORC1, RMND5A, CSMD1, HMGB1, IL1B, NEIL3, RTKN2, GMFG, EDEM1,
GSDME, RAD17, HASPIN, DRC8, CCND3, EFTUD2, MNS1, E2F8, GET1, BUB1, DPYSL2, NPM1, KIF15, CEP135, NCAPD2, LEPROTL1, FIBP, SPTBN1, SMYD2, VRK1, SERTAD2, ZNF101, ARID5B, XBP1, FCMR,
RAD51, HMGB2, LHFPL2, PLK4, ASF1B, MSL2, NUF2, YWHAE, E2F1, ARF3, IRF4, TNFRSF17, RFC1, ARL5B, TCL1B, CTNNAL1, RAB3IP, STAMBPL1, RACGAP1, TCL1A, BOD1, MYB, MXD3, ZNF569, TLNRD1,
ARL4C, USP13, TRAM1, RAPSN, CCDC150, GINS2, KCNA3, SEPHS1, DAG1, RMI2, TLE4, DUSP22, CCDC47, HECA, TDP1, HPS4, CCDC112, RNF220, TIFA, ECEL1, CDK1, NR3C1, NASP, CCNB2, HNRNPUL2
